BATF
Homo sapiens, Harmonizome dataset LINCS L1000 CMAP CRISPR Knockout Consensus Signatures

basic leucine zipper transcription factor, ATF-like. The protein encoded by this gene is a nuclear basic leucine zipper protein that belongs to the AP-1/ATF superfamily of transcription factors. The leucine zipper of this protein mediates dimerization with members of the Jun family of proteins. This protein is thought to be a negative regulator of AP-1/ATF transcriptional events. [provided by RefSeq, Jul 2008] (NCBI Entrez Gene Database, 10538)

Link: https://ncbi.nlm.nih.gov/gene/10538
Set type: gene perturbation
Association: gene-gene associations by differential expression of gene A following perturbation of gene B
Measurement: gene expression by L1000 assay

Increased expression (250):
CASP2, XPO7, S100A8, BMP4, SRGN, S100A9, CXCL5, TIMM22, CXCL8, CSGALNACT1, FABP7, PLK1, PROM1, PDE4B, NUDT9, TPM2, CRYAB, HNRNPL, FAM107A, SSR3, ABCG2, LEFTY1, PHLDA1, PLP1, NEBL,
GPM6A, SLC1A1, CYP1B1, RARRES1, LRP4, EIF2S3, OLFM4, NRCAM, PITX3, EIF5A, B4GALT6, SLC4A4, MLF1, CSRP2, PMP2, CDH2, SLC47A1, GAP43, GFAP, EYA2, TIMP4, LCP1, MARCO, PTPRZ1, HILPDA,
CTSS, AP1S1, BBOX1, KRT13, FBXO11, UCHL1, DIRAS3, LTF, JPT1, ID3, BCL3, MAN1C1, LAPTM5, SH3BGR, BAALC, MAL, PKIA, GLIPR1, FAR2, ANXA6, LGALS1, FERMT1, RAB5C, LINC00623, CTSZ,
SLC4A1, SLN, S100A7, GLUL, CCL18, AQP4, PEBP1, CXCL1, BPGM, PFKFB3, PPP3R1, HS2ST1, ADD2, FCGBP, CTNNB1, ZIC1, CA12, SMAGP, S100A11, ALDH5A1, GPM6B, EREG, CALR, ASRGL1, CLIC1,
LGALS3, VEGFA, PTPRO, CEMIP, ATP1B2, GSTA4, FHL1, BCL2A1, RAB15, CRABP1, SRC, SPRR3, SLC15A2, IGFBP2, CD59, TPM4, RFC2, YWHAE, CTSB, SLC2A5, TARBP1, CALB1, IFITM2, NUDT11, RNPS1,
POPDC3, FAIM2, AKR1B1, TARP, DNTT, MYBPC1, MT1X, CCT2, F3, PCSK1N, SHCBP1, MRPL39, SLC5A6, NUTF2, PITPNC1, WWTR1, GJA1, DLD, SERPINB6, EDN3, LSP1, FXYD5, LY6D, RBM34, GFPT2,
NDRG2, ADORA2B, FOXG1, WIF1, SLC22A4, CLDN8, TCIM, MAOA, PNMA8A, S100B, KCNJ16, MGP, DCXR, NDRG4, OPHN1, ALAS2, GYPC, TCAF1, GSTP1, ARHGEF10, MRPS18B, PGAM1, PHGDH, CXCL3, GLO1,
ACOX2, AK5, LEPR, NUP85, JAM2, CRYM, SERPINA3, SELENBP1, ACLY, ERAP2, AKT3, DHRS3, SPARC, UPK1B, NQO1, DOK5, SALL1, ZNF226, PTPRD, LSM2, NIP7, DNAJC7, ANXA2P2, RUBCNL, STEAP1,
HFE, CFAP298, REG1B, NTS, COX4I1, L1TD1, VSNL1, PCTP, DLGAP5, NTRK2, ARRB2, ALOX5AP, ALDH1A2, GRIA1, TMEM100, DES, RGS4, NMB, RBM8A, GPX2, AQP9, PODXL, ZNF365, SCRG1, ACTG2,
FABP5, SLC17A7, HEY1, MAB21L2, CYBB, RNF125, PCOLCE2, RCAN1, LY86, HTRA1, MPDZ, ERC2, NME4, CTSD, SOX10, LSM3, HSP90AA1, CNN1, PRKCA, PLAUR, FBP1, SSBP1, EPB42, CYP24A1, NRIP3

Decreased expression (249):
DNAJA3, CHAC1, CXCL9, CXCL10, TXLNA, PEG10, GCH1, CPE, COL15A1, SCGB1D2, COL4A5, PDGFC, BTBD3, CFB, LGALS3BP, CXCL13, LEF1, HSD17B2, CCL19, ASNS, GNAS, CXCL11, TPSAB1, PLXNC1, PHACTR2,
SPRED2, IDO1, CCND1, SHTN1, BST2, CLEC2B, ASS1, CRISP3, KANK1, GSTM3, REEP1, PPFIA1, ARHGAP29, GAB2, TOX3, G0S2, S100P, KRT17, KLK5, MAP7, ANKRD10, AMIGO2, EPB41L3, GZMA, SCGB2A2,
ASPN, CLC, DYNLL1, COL16A1, MEIS1, SOCS1, DLK1, MFAP4, EDRF1, ABCB6, AKAP8L, PER3, SPRY1, FRZB, CHKA, COL5A2, TRIB2, SNAI2, IRS2, NPY1R, BAZ2B, ATP2A3, CCNL2, APOB, SEC24A,
DNAJC12, TARS1, PTP4A3, SLC38A2, A2M, GBP1, TSPAN8, INPP5A, DCLK1, PCSK6, IGF1, SCGB2A1, PRSS8, PPL, PICALM, CILP, CAB39, FGG, PHC2, RUFY1, GPC3, GRP, SH3BP4, COL3A1, ST18,
PTGER3, MYO1D, ALB, FGL2, INTS6, PACSIN2, RHOD, CTSV, CA2, NAV2, ABHD3, TYMP, SLC24A3, HOXD1, HOXB2, GULP1, PLAGL1, SULT1C2, TNFSF10, LOXL1, TTR, DCN, DEFA4, HLA-DPA1, RCOR1,
P2RY13, MXRA5, PHKA2, COL14A1, JAG1, RBCK1, CD55, RTN1, GNA11, CD40, SIRT1, ADGRG2, ITM2A, PLXDC1, AZGP1, SPINK1, GEM, NADK, MSLN, IGHMBP2, FBLN1, PRKCB, SMCHD1, CREB1, INHBB,
IRS1, AKAP10, SSBP2, LUM, ESYT1, LAMB3, ETS2, APOA1, SPINT1, RGS5, KLC1, LAMP2, FGFR1, SOWAHC, TGFB3, SERPINA1, SMPDL3A, WSB1, ACACB, GAL, KMT5B, MAN2A1, DUSP5, ZZEF1, GNAO1,
NPTN, MMP2, RNF19B, SLCO3A1, CCL8, CDA, GZMK, MAGEA1, FOXA1, RUNX1, RYBP, KCNS3, COL4A6, TENT4A, EFNB2, ACADVL, FEM1B, SYNJ2, C2orf68, ITPRID2, CD46, KDM6A, SUSD6, BTAF1, ADNP,
FZD6, TPP1, PLXNB2, TRIO, GTF2H2B, CASP7, DDR2, CDS1, ERBIN, C5orf22, CPVL, LGR4, ADIPOR2, TFAP2C, ITGA2B, ZMPSTE24, SLC38A1, GNG10, FBLN2, SLC12A7, CTSA, RETREG2, NUMA1, FNDC3A, CRTC3,
AHSG, UGT2B17, TCF7L2, SLC25A6, SLC20A1, FCER1A, MTARC1, PRKAR2B, ARHGAP12, RET, HES1, SST, NID1, FUT8, ASAP2, WFDC2, APOC3, LIMA1, TLE4, PLA2G4A, ACVR1, CERK, SEPTIN10, LGALS2
